# Mozavaptan_NCI-H460

Organism: Homo sapiens
Source: Harmonizome dataset Tahoe Therapeutics Tahoe 100M Perturbation Atlas
Set type: drug perturbation
Association: gene-drug perturbation associations by differential expression of gene following drug perturbation
Measurement: gene expression by RNA-seq

Mozavaptan perturbation in NCI-H460 cell line (Tahoe Therapeutics)

Increased expression (100):
NAMPT, GRAMD1B, GBE1, CDH11, PCBP3, PDE4D, GDA, MCL1, EFNA5, PDE10A, FNDC3B, MYOF, ESYT2, TRIO, LIMCH1, SPAG9, ZC3HAV1, AGAP1, EPB41L3, SPTBN1, DOCK4, DYNC1H1, MGAT5, PPFIBP1, CRIM1,
ASPH, DNER, FLNB, NPAS2, SMOC1, FNDC3A, INHBA, VMP1, DST, SAMD4A, HNRNPU, USP9X, LAMC1, ELL2, HIVEP2, AFF4, ADARB1, CACNA2D3, CFLAR, TBC1D8, APP, NCAM1, ADGRD1, PRELID2, HNRNPH1,
MAP4K4, MACF1, ERRFI1, KMT2C, COL4A6, FMNL2, RPL41, SLC2A13, PICALM, ZC3H11A, NBAS, SPTAN1, AGFG1, FAM13A, PYGL, DGKD, EIF4B, PDE3A, PPFIA4, ANO6, DCBLD2, ADAMTS6, ITPRID2, WSB1, ZFC3H1,
PJA2, BCAR3, SMURF1, KDM6A, AKT3, ITGA2, PPP1R3C, EEF1A1, TGFBR1, ITGB1, AVL9, MFF, FNIP1, TGFBI, PTPN12, BTAF1, PTPRJ, BMERB1, TM4SF1, SNX9, CD109, GPC6, CREB5, WWTR1, NRCAM

Decreased expression (100):
PTMA, VIM, TMSB10, GAPDH, IGFBP3, CD55, RPS12, FTL, RPLP1, RPL26, FTH1, RPL12, RPS6, RPL35A, S100A6, RPS8, RPL37A, CYP1B1, COL8A1, PLCB1, SERPINE2, HSP90AB1, RPS3, GNAS, RPL9,
RACK1, RPL23, B2M, COL5A2, RPL34, RPS4X, RPS19, EIF1, RPL13A, YBX1, RPL19, HSPD1, HSP90B1, DPP10, RPS2, RPL31, ACTG1, RPS27, S100A9, NF1, RPL36, HSP90AA1, PLEKHA5, PABPC1, RPS27A,
RPS14, EEF1G, TOP2A, PFN1, RPLP0, SMYD3, PDIA3, RPL18, ANP32B, RPL11, RPS13, TFPI2, SLC39A8, SLF1, TBCA, RPL5, ATP5F1E, PCDH15, SEMA3A, RPL35, RPS28, ISG15, ANTXR1, TPI1, KIAA0825,
P4HB, NCAM2, ASH1L, HMGA1, LDHB, ANXA2, TIMP1, SLC25A6, TOMM20, MAP1B, RTN1, RBM25, RPLP2, KPNB1, RASSF8, TMX4, P3H2, ATP5F1B, SRGN, KRT19, GNB1, FAM120A, PTGR1, CBX3, ANK3
